Perturbed factor: Setdb1 (DataSet_11_346)
Species: Mus musculus
Database: KnockTF
Method: differential expression after knockdown or knockout of a transcription factor or cofactor; direction is not given

Most changed genes, in the source's order (200):
Rbmyf1, Mmp12, Clec2i, Serpina3m, Rbmyf3, Rbmyf9, Rbmyf2, Akr1c21, Cyp2b23, Mep1b, Akr1c13, Mmp1b, Asb13, Kng2, Acot1, Stk31, Tex101, Colec12, Clec2g, Cyp2c55, Cthrc1, Dppa3, 2810429I04Rik, Serpina3k, Pde6a,
BC051019, Fcgr3, Samd9l, Cd200, Rdh16, Enpp3, Cybb, Dcdc2a, Serpinb9, Gria4, Usp9y, Cd59a, Slfnlnc, Cnga3, Tspan2, Lpl, Cox7b2, Lum, Mndal, Usp26, Epcam, BC064078, Tex15, L2hgdh, Setdb1,
Akr1c12, Nlrp4c, Dhrs7, Serpinb6b, Aass, Gbp9, Acot2, Or8b42, Mael, Ube2l6, Ankrd45, Casp8, Mup3, Hltf, Fam236f, Slc39a8, Penk, Miip, Akr1c18, Brdt, Ifi204, Vwa5a, Taf7l, E330020D12Rik, Hormad1,
Fv1, Stxbp5l, Gm15091, Nod1, Gm15097, Nlrc4, Mgat4c, Echdc2, Usp29, Ccdc85a, Nlrp9b, Il7, Abo, Hint3, Rcsd1, Nrp2, Jph1, Sycp1, Rnf125, Serpina3n, Gm15987, Cyp2a12, Zfp869, Coxfa4l3, Kdm5d,
Ddhd1, Ca2, Cyp4a12b, Gabrr1, Fank1, Nkx1-2, Myo5b, Lama3, Gm15127, Zscan4d, Cd59b, Tlr2, Kcnf1, Gbp2, Mras, Mov10l1, Ly6a, Hps3, Sycp2, Kbtbd11, Dazl, Ctcfl, Crispld1, Gm15107, 1700019A02Rik,
Slc22a16, Gm3604, Clec2h, 4930503E14Rik, Slc41a2, Serpinb9b, Bst2, Krt42, Atf7ip, Fmn2, Acot3, Dpys, Slc1a3, Mrc1, Calb2, Tchh, Emp1, Gadd45g, Tuba3a, Phyh, Slco1b2, Col6a5, Efhb, Luzp4, Rpl39l,
Zcwpw1, Gm15085, Catsperg1, Dll1, Zfp951, Gm15114, Xirp2, Fgfbp1, Mfap3l, Zscan4f, Rassf4, Tcte2, Slc25a31, H2-Eb1, Tdrd12, Ccdc126, Sos2, Sh3gl3, Zfp677, Zscan4c, Sycp3, Col5a2, Ly6k, Asb12, Slc5a4b,
Irgm1, Plod2, Zfy1, Pdpn, Magi2, Zfp958, Map3k8, Scml2, Akr1e1, Clvs1, Ott, Bfsp2, Klrb1a, Smok4a, Fabp5, Cntn5, Dpysl3, Zfy2, Syce3, Ceacam10, Idi1, Cyp2c69, Kng1, Wdr95, 4930524B15Rik
